Gene list: CPC012 SKB 24H-BRD-K26818574-10.0
Species: Homo sapiens
Database: Enrichr library LINCS L1000 Chem Pert
Set type: genes differentially expressed after treatment with a drug or compound
Resource: https://clue.io/

Up-regulated or higher (87):
- CHI3L1 (chitinase 3 like 1)
- CRISP1 (cysteine rich secretory protein 1)
- GOLGA3 (golgin A3)
- GGT1 (gamma-glutamyltransferase 1)
- RPL39L (ribosomal protein L39 like)
- HNRNPAB (heterogeneous nuclear ribonucleoprotein A/B)
- DNAJC9 (DnaJ heat shock protein family (Hsp40) member C9)
- GM2A (ganglioside GM2 activator)
- HTR5A (5-hydroxytryptamine receptor 5A)
- AGA (aspartylglucosaminidase)
- CD80 (CD80 molecule)
- EP400 (E1A binding protein p400)
- CDKN1C (cyclin dependent kinase inhibitor 1C)
- CCR9 (C-C motif chemokine receptor 9)
- ATP11B (ATPase phospholipid transporting 11B (putative))
- LILRB3 (leukocyte immunoglobulin like receptor B3)
- CRAT (carnitine O-acetyltransferase)
- CLN8 (CLN8 transmembrane ER and ERGIC protein)
- HBS1L (HBS1 like translational GTPase)
- CCND1 (cyclin D1)
- CDK2 (cyclin dependent kinase 2)
- CA12 (carbonic anhydrase 12)
- GP9 (glycoprotein IX platelet)
- BCLAF1 (BCL2 associated transcription factor 1)
- CTBP2 (C-terminal binding protein 2)
- ATXN2L (ataxin 2 like)
- ADCY9 (adenylate cyclase 9)
- TRAPPC3 (trafficking protein particle complex subunit 3)
- CD6 (CD6 molecule)
- CDK13 (cyclin dependent kinase 13)
- AKR1B1 (aldo-keto reductase family 1 member B)
- BEX4 (brain expressed X-linked 4)
- DIPK2B (divergent protein kinase domain 2B)
- DNASE1L2 (deoxyribonuclease 1 like 2)
- VPS35L (VPS35 endosomal protein sorting factor like)
- SGCB (sarcoglycan beta)
- ZNF814 (zinc finger protein 814)
- CHEK1 (checkpoint kinase 1)
- ARID1A (AT-rich interaction domain 1A)
- EDEM3 (ER degradation enhancing alpha-mannosidase like protein 3)
- MYBL2 (MYB proto-oncogene like 2)
- DPT (dermatopontin)
- ALDH1L1 (aldehyde dehydrogenase 1 family member L1)
- DGCR8 (DGCR8 microprocessor complex subunit)
- COL1A1 (collagen type I alpha 1 chain)
- PTPRF (protein tyrosine phosphatase receptor type F)
- ATP9A (ATPase phospholipid transporting 9A)
- GYPA (glycophorin A (MNS blood group))
- HFE (homeostatic iron regulator)
- AIRIM (AFG2 interacting ribosome maturation factor)
- JPT2 (Jupiter microtubule associated homolog 2)
- IL1R1 (interleukin 1 receptor type 1)
- BICD2 (BICD cargo adaptor 2)
- TMEM50A (transmembrane protein 50A)
- ASB6 (ankyrin repeat and SOCS box containing 6)
- GPR12 (G protein-coupled receptor 12)
- GMNN (geminin DNA replication inhibitor)
- ASF1B (anti-silencing function 1B histone chaperone)
- CSNK1A1 (casein kinase 1 alpha 1)
- NAXD (NAD(P)HX dehydratase)
- CD58 (CD58 molecule)
- ZNF816 (zinc finger protein 816)
- AVIL (advillin)
- APOOL (apolipoprotein O like)
- ADAM28 (ADAM metallopeptidase domain 28)
- ASGR2 (asialoglycoprotein receptor 2)
- GALNT3 (polypeptide N-acetylgalactosaminyltransferase 3)
- APOE (apolipoprotein E)
- ARIH1 (ariadne RBR E3 ubiquitin protein ligase 1)
- CAD (carbamoyl-phosphate synthetase 2, aspartate transcarbamylase, and dihydroorotase)
- CRK (CRK proto-oncogene, adaptor protein)
- CA6 (carbonic anhydrase 6)
- CHAT (choline O-acetyltransferase)
- SPTAN1 (spectrin alpha, non-erythrocytic 1)
- APOC4 (apolipoprotein C4)
- STK10 (serine/threonine kinase 10)
- ARHGAP28 (Rho GTPase activating protein 28)
- B4GALNT1 (beta-1,4-N-acetyl-galactosaminyltransferase 1)
- ACOX1 (acyl-CoA oxidase 1)
- FGFR2 (fibroblast growth factor receptor 2)
- ATP2B1 (ATPase plasma membrane Ca2+ transporting 1)
- GART (phosphoribosylglycinamide formyltransferase, phosphoribosylglycinamide synthetase, phosphoribosylaminoimidazole synthetase)
- DIMT1 (DIM1 rRNA methyltransferase and ribosome maturation factor)
- CRADD (CARD and death domain containing adaptor protein)
- CDC14A (cell division cycle 14A)
- DYRK2 (dual specificity tyrosine phosphorylation regulated kinase 2)
- CACYBP (calcyclin binding protein)

Down-regulated or lower (65):
AAK1 ACADL ADAM17 AGPAT4 AKT1 ANGPTL4 ANKRD12 ANKRD49 APMAP ASF1A ATG4A ATP6V0E1 BBLN BRD3OS BRWD1 C6orf62 CACNA1I CANX CASKIN2 CCDC81 CCKAR CD164 CD55 CD81 CD93
CDKN2D CEP85 CHERP CHRD CLCA2 CLN3 COPZ1 COPZ2 CRB1 CRBN CTNNAL1 CUL4B CYP1A1 DLGAP2 DNAJB2 DNTTIP2 EIF4B ESR1 GABBR1 GABRP GRK6 HLA-DRA IFNA2 IL6ST ITGB4
JMJD7 L1CAM LIMCH1 MBNL1 NOP14-AS1 NPR2 NRG1 NRIP3 PPP2R5B PRKAR1B PRY RAMP2 TIMM17B TJP1 ZNF10
